# PARD6A

Organism: Homo sapiens
Source: CM4AI KOLF21J CRISPRi Gene Perturbation Atlas, Harmonizome

Up-regulated genes (242):
SERPINA1 PPP1R3G P2RX1 DRC5 RTL9 GRAP DAPP1 CYP24A1 PDE6A AGBL1 HVCN1 WDR64 VCX3B XKR3 TREH IQCE HORMAD1 ACSM5 TUBA3E VPS45 IL37 IDI2 NCKAP1 PLA2G2C COMMD2
LYZ DAW1 TMEM52B ANKK1 GPC2 ZNF132 EPN1 INHA PROX2 CEP295NL TTR OLFM2 MYPN ZFHX2 PERM1 BANF2 SNX33 PCP2 SMIM17 SPATS2 EYA2 AKR1C2 TLE6 PNMA5 SLC17A3
FIGNL2 KLHL1 TRMT9B PRRT1B AJM1 PLVAP SAG C1orf105 AQP4 FOXQ1 PPME1 DRC1 SPECC1 ZNF609 CLEC17A FCN3 KCNF1 TTC9 TNFRSF13B NPAP1 AGAP9 OR2B6 DAND5 PRR15L RPL39
CCDC83 EXOC3L1 NTRK2 GLUD2 ZNF169 SLC46A2 SPDYE6 UPK3A KRT86 MYO7A IRX4 TMEM98 CDS2 IL3RA PITX1 MDGA2 XCL1 CPN1 CLIP4 GBA3 GAGE10 SDSL C1orf141 SIGIRR COL15A1
C15orf62 FGF6 MPZL2 LRRC63 FOXA1 RAPGEF3 MROH6 KRT17 GPR33 RPL3L CCNP CFL1 CLEC2A NAXE PXT1 CTAG2 PDF CYP4B1 KCNA7 MAG GDNF HNRNPH1 HMGCLL1 IRF6 ITGBL1
UTS2 SPATA9 CYP2C19 ABCC11 CD48 CD300LF CDC6 SERPINA11 CRB1 ISLR2 MYH15 DRD2 DES VNN2 SLC36A3 SERPINB2 LCT CYP2E1 HSPB6 GRK6 LYZL4 TRPM8 ICA1 H4C12 ACYP1
CORO2B MYADML2 GPR19 RRP36 GH2 PECAM1 JTB IL1RN PLEKHG7 MCCC1 SPRR2F IL36R TMPRSS11D NQO2 KCNIP3 EFCAB3 ZNF814 ZG16B NKX2-2 CBLN3 SMIM45 CELA3B ARHGAP8 PF4V1 ADH1B
CCDC87 C20orf144 C4orf17 TGM3 TAOK1 OCLN KCNT1 SGCG ACVRL1 RNPS1 AVPR1A LRRC70 SLC52A1 TTLL12 ZC2HC1B QRFP HGD TCAP HEATR5B ANGPTL3 MYL10 F2 SYCP2 NSUN5 FABP4
SMLR1 ITK ABHD1 SAR1A MAGEB17 GATA3 TEKTIP1 GSC CD22 ISL2 AMBP AKT1 GPD1 HES2 EQTN CDC45 EXOG MIP POPDC2 TBC1D3I CABP1 LRRC26 COX4I2 MS4A5 IFI27
LYPD3 LAMB4 SPAG4 NUDT21 LTF GLYAT LOC107986837 NDUFA12 WDR87 RAB28 GSG1L2 TSPAN1 LOC124900192 OTOA FAIM2 SHC4 GPR20
